LJP006 HS578T 24H-geldanamycin-0.12
Homo sapiens, Enrichr library LINCS L1000 Chem Pert

Set type: genes differentially expressed after treatment with a drug or compound
Resource: https://clue.io/

Up-regulated or higher (89):
TNFAIP2, ASPM, APOL1, AHSA1, BCL11A, USP3, CXCL13, CHEK2, HSPH1, CD1E, BAG3, NDRG1, PBK, MAGEA3, CDC25B, LITAF, SPR, HSPA6, PLA2G2A, YKT6, TRPS1, HACD3, SLC12A7, HMGB3, CEACAM1,
TNNT1, SST, PCBD1, BUB1, NEDD4L, NME4, MAOB, CFB, SELE, ITM2C, FABP6, BID, CALCA, HSPA8, CXCL5, ARG2, CCNB2, COL3A1, AURKA, CXCL8, DNAJB1, DLGAP5, GPRC5A, HSPD1, TSPYL5,
ABCC4, RCN1, FLNB, SCUBE2, TUSC3, CENPE, LPAR6, SIK1, PIK3C2B, KRT19, CEBPD, TCF7L2, XIST, CCNG1, MAOA, SOD2, CRYZ, GNAQ, TPBG, SLC2A1, ASS1, CCL20, KIF5C, TMEM45A, ADGRG6,
FAM114A1, GOLM1, STEAP1, CA12, HMMR, AQP3, CRABP1, FXR1, KIF20A, YPEL5, PDE10A, FAM171A1, DNAJB6, CXCL1

Down-regulated or lower (97):
ADH1B, ALDH1A1, ALDH1A3, AMDHD2, AREG, ARL4C, ASAH1, ASPH, BEX1, BGN, C2CD5, CD24, CD47, CDC7, CDKN2A, CENPU, CFI, CILP, COMP, CXCL12, CYTH1, DKK3, DTL, ECM1, EIF5A,
EMP1, ENPP1, EREG, ETV1, F3, FOSL1, GEM, GINS1, GREM1, GSTP1, GULP1, GUSB, HMGA2, HOPX, ID4, INHBA, JUN, KCTD3, KRT6B, LAPTM4B, LGALS3BP, LIG1, LMNA, LRRC17, LSM7,
MCM2, MCM4, MCM5, MCM6, MET, MRPL57, MTHFD1, NOP56, NREP, NTM, NXT1, PBX1, PCNA, PDGFD, PEX11A, PHLDA1, PHLDA2, PLS3, PNP, POLE2, PRIM1, PRSS2, PRSS3, PTN, PTPRD,
RALA, RBP1, RFC2, RNASE1, S100A7, SCG5, SERPINB2, SERPINE1, SERPINE2, SNRPB, SOX9, SPINK2, SRPX, SRSF1, SRSF2, SULF1, TIMM8B, TIPARP, TMEM230, USP1, VEGFC, VSNL1
